# LJP008 PC3 24H-decitabine-1.11

Organism: Homo sapiens
Source: Enrichr library LINCS L1000 Chem Pert
Set type: genes differentially expressed after treatment with a drug or compound
Resource: https://clue.io/

Up-regulated or higher (33):
APOD ATP1A2 BEX1 CXADR FHL1 FRZB ID1 ID2 IFI6 INHBA KRAS MXRA7 NEFL NPTX2 NRN1 PCP4 PROM1 RBP4 RHOB RNF128 RPL37A SERPINI1 SEZ6L2 SLC2A3 SLC38A1
SNAP25 SPOCK1 SYT1 TGFBI TPD52L1 UCHL1 VAMP1 WIF1

Down-regulated or lower (28):
- FBLN1 (fibulin 1)
- PLAT (plasminogen activator, tissue type)
- EFEMP1 (EGF-like fibulin extracellular matrix protein 1)
- TOX3 (TOX high mobility group box family member 3)
- CLDN8 (claudin 8)
- AKR1B10 (aldo-keto reductase family 1 member B10)
- RGS10 (regulator of G protein signaling 10)
- AK2 (adenylate kinase 2)
- CCL20 (C-C motif chemokine ligand 20)
- MATN2 (matrilin 2)
- RPS4Y1 (ribosomal protein S4 Y-linked 1)
- KDM5D (lysine demethylase 5D)
- SERPINF1 (serpin family F member 1)
- ATP1A1 (ATPase Na+/K+ transporting subunit alpha 1)
- FTH1 (ferritin heavy chain 1)
- DIPK1A (divergent protein kinase domain 1A)
- MTARC2 (mitochondrial amidoxime reducing component 2)
- PDGFRA (platelet derived growth factor receptor alpha)
- MAP4K4 (mitogen-activated protein kinase kinase kinase kinase 4)
- DDX3Y (DEAD-box helicase 3 Y-linked)
- CFD (complement factor D)
- TMC5 (transmembrane channel like 5)
- AUTS2 (activator of transcription and developmental regulator AUTS2)
- CST6 (cystatin E/M)
- BID (BH3 interacting domain death agonist)
- PDLIM1 (PDZ and LIM domain 1)
- VPS28 (VPS28 subunit of ESCRT-I)
- PLXNA1 (plexin A1)
